Organism: Homo sapiens
Source: Harmonizome dataset Tahoe Therapeutics Tahoe 100M Perturbation Atlas
Set type: drug perturbation
Association: gene-drug perturbation associations by differential expression of gene following drug perturbation
Measurement: gene expression by RNA-seq

Increased expression (100):
- IGFBP3 (insulin like growth factor binding protein 3)
- FLNB (filamin B)
- LAMA4 (laminin subunit alpha 4)
- EMP1 (epithelial membrane protein 1)
- SGMS2 (sphingomyelin synthase 2)
- DOCK5 (dedicator of cytokinesis 5)
- ATP2B1 (ATPase plasma membrane Ca2+ transporting 1)
- SRRM2 (serine/arginine repetitive matrix 2)
- TGM2 (transglutaminase 2)
- ITGA6 (integrin subunit alpha 6)
- EGFR (epidermal growth factor receptor)
- APLP2 (amyloid beta precursor like protein 2)
- PSD3 (pleckstrin and Sec7 domain containing 3)
- ATP2B4 (ATPase plasma membrane Ca2+ transporting 4)
- UBC (ubiquitin C)
- HIVEP2 (HIVEP zinc finger 2)
- ARHGAP42 (Rho GTPase activating protein 42)
- PDE4D (phosphodiesterase 4D)
- FLNA (filamin A)
- MPRIP (myosin phosphatase Rho interacting protein)
- PLEC (plectin)
- SPTBN1 (spectrin beta, non-erythrocytic 1)
- COL17A1 (collagen type XVII alpha 1 chain)
- CD44 (CD44 molecule (IN blood group))
- UACA (uveal autoantigen with coiled-coil domains and ankyrin repeats)
- DSPP (dentin sialophosphoprotein)
- MYH9 (myosin heavy chain 9)
- FOSB (FosB proto-oncogene, AP-1 transcription factor subunit)
- MSN (moesin)
- CYSTM1 (cysteine rich transmembrane module containing 1)
- GDA (guanine deaminase)
- VCAN (versican)
- ZBTB20 (zinc finger and BTB domain containing 20)
- FAT1 (FAT atypical cadherin 1)
- SLC22A3 (solute carrier family 22 member 3)
- EEF2 (eukaryotic translation elongation factor 2)
- IMMP2L (inner mitochondrial membrane peptidase subunit 2)
- MBNL1 (muscleblind like splicing regulator 1)
- HDAC9 (histone deacetylase 9)
- AREG (amphiregulin)
- SEMA3B (semaphorin 3B)
- HMGA2 (high mobility group AT-hook 2)
- TBC1D5 (TBC1 domain family member 5)
- MMP1 (matrix metallopeptidase 1)
- THSD4 (thrombospondin type 1 domain containing 4)
- LMNA (lamin A/C)
- CHST11 (carbohydrate sulfotransferase 11)
- FMNL2 (formin like 2)
- PCDH1 (protocadherin 1)
- SEPTIN9 (septin 9)
- AGPAT4 (1-acylglycerol-3-phosphate O-acyltransferase 4)
- BMP6 (bone morphogenetic protein 6)
- MX1 (MX dynamin like GTPase 1)
- PAG1 (phosphoprotein membrane anchor with glycosphingolipid microdomains 1)
- SPTAN1 (spectrin alpha, non-erythrocytic 1)
- AHR (aryl hydrocarbon receptor)
- FBXL17 (F-box and leucine rich repeat protein 17)
- ANXA1 (annexin A1)
- DCBLD2 (discoidin, CUB and LCCL domain containing 2)
- MYOF (myoferlin)
- TXNRD1 (thioredoxin reductase 1)
- FOS (Fos proto-oncogene, AP-1 transcription factor subunit)
- PDCD4 (programmed cell death 4)
- NFKB1 (nuclear factor kappa B subunit 1)
- FHL2 (four and a half LIM domains 2)
- CCNL1 (cyclin L1)
- RBMS1 (RNA binding motif single stranded interacting protein 1)
- TMEM117 (transmembrane protein 117)
- SERTAD2 (SERTA domain containing 2)
- SEMA3C (semaphorin 3C)
- KIAA0040 (KIAA0040)
- WDR43 (WD repeat domain 43)
- RAPH1 (Ras association (RalGDS/AF-6) and pleckstrin homology domains 1)
- RABGAP1L (RAB GTPase activating protein 1 like)
- MCL1 (MCL1 apoptosis regulator, BCL2 family member)
- EFNB2 (ephrin B2)
- KPNA4 (karyopherin subunit alpha 4)
- LAMC1 (laminin subunit gamma 1)
- ADGRE5 (adhesion G protein-coupled receptor E5)
- ADAR (adenosine deaminase RNA specific)
- LMCD1 (LIM and cysteine rich domains 1)
- NR3C1 (nuclear receptor subfamily 3 group C member 1)
- ARHGAP26 (Rho GTPase activating protein 26)
- PDK4 (pyruvate dehydrogenase kinase 4)
- ITGA5 (integrin subunit alpha 5)
- NFAT5 (nuclear factor of activated T cells 5)
- NAB1 (NGFI-A binding protein 1)
- PPP1R15A (protein phosphatase 1 regulatory subunit 15A)
- STK17B (serine/threonine kinase 17b)
- DPY19L1 (dpy-19 like C-mannosyltransferase 1)
- LPP (LIM domain containing preferred translocation partner in lipoma)
- CAMSAP2 (calmodulin regulated spectrin associated protein family member 2)
- STC1 (stanniocalcin 1)
- RAPGEF2 (Rap guanine nucleotide exchange factor 2)
- DPYSL2 (dihydropyrimidinase like 2)
- PCM1 (pericentriolar material 1)
- SMG1 (SMG1 nonsense mediated mRNA decay associated PI3K related kinase)
- CIB1 (calcium and integrin binding 1)
- MLF1 (myeloid leukemia factor 1)
- MYO1E (myosin IE)

Decreased expression (100):
- LAMB3 (laminin subunit beta 3)
- TMSB10 (thymosin beta 10)
- ARPC1A (actin related protein 2/3 complex subunit 1A)
- BAIAP2L1 (BAR/IMD domain containing adaptor protein 2 like 1)
- DHRS9 (dehydrogenase/reductase 9)
- SMURF1 (SMAD specific E3 ubiquitin protein ligase 1)
- TPT1 (tumor protein, translationally-controlled 1)
- RABGEF1 (RAB guanine nucleotide exchange factor 1)
- F3 (coagulation factor III, tissue factor)
- CD55 (CD55 molecule (Cromer blood group))
- TPM4 (tropomyosin 4)
- HSPA5 (heat shock protein family A (Hsp70) member 5)
- VIM (vimentin)
- LMO7 (LIM domain 7)
- FTH1 (ferritin heavy chain 1)
- TAX1BP1 (Tax1 binding protein 1)
- FGD6 (FYVE, RhoGEF and PH domain containing 6)
- CD2AP (CD2 associated protein)
- FTL (ferritin light chain)
- BZW1 (basic leucine zipper and W2 domains 1)
- SDC4 (syndecan 4)
- LMTK2 (lemur tail kinase 2)
- MORF4L2 (mortality factor 4 like 2)
- AKAP12 (A-kinase anchoring protein 12)
- YWHAZ (tyrosine 3-monooxygenase/tryptophan 5-monooxygenase activation protein zeta)
- HSP90B1 (heat shock protein 90 beta family member 1)
- PGK1 (phosphoglycerate kinase 1)
- PTMA (prothymosin alpha)
- RRBP1 (ribosome binding protein 1)
- ARL6IP1 (ARL6 interacting reticulophagy regulator 1)
- GNAS (GNAS complex locus)
- B2M (beta-2-microglobulin)
- PDLIM5 (PDZ and LIM domain 5)
- TAOK3 (TAO kinase 3)
- RIOK3 (RIO kinase 3)
- ERGIC1 (endoplasmic reticulum-golgi intermediate compartment 1)
- KDM5B (lysine demethylase 5B)
- ARPC2 (actin related protein 2/3 complex subunit 2)
- HNRNPU (heterogeneous nuclear ribonucleoprotein U)
- MXD1 (MAX dimerization protein 1)
- AKAP9 (A-kinase anchoring protein 9)
- RAB1A (RAB1A, member RAS oncogene family)
- BIRC6 (baculoviral IAP repeat containing 6)
- WSB1 (WD repeat and SOCS box containing 1)
- ZMYND8 (zinc finger MYND-type containing 8)
- CALM2 (calmodulin 2)
- ARFGEF2 (ARF guanine nucleotide exchange factor 2)
- USP34 (ubiquitin specific peptidase 34)
- CD164 (CD164 molecule)
- LOC112694756 (uncharaterized LOC112694756)
- TMBIM1 (transmembrane BAX inhibitor motif containing 1)
- RPS8 (ribosomal protein S8)
- ANKIB1 (ankyrin repeat and IBR domain containing 1)
- CD59 (CD59 molecule (CD59 blood group))
- SEMA4B (semaphorin 4B)
- NDFIP1 (Nedd4 family interacting protein 1)
- STAU1 (staufen double-stranded RNA binding protein 1)
- OGA (O-GlcNAcase)
- ARHGAP5 (Rho GTPase activating protein 5)
- SPAG9 (sperm associated antigen 9)
- DNTTIP1 (deoxynucleotidyltransferase terminal interacting protein 1)
- EPS8 (EGFR pathway substrate 8, signaling adaptor)
- PRSS3 (serine protease 3)
- SEC31A (SEC31 homolog A, COPII component)
- SEPTIN10 (septin 10)
- VEZT (vezatin, adherens junctions transmembrane protein)
- AGO2 (argonaute RISC catalytic component 2)
- PPFIA1 (PPFI scaffold protein A1)
- SQSTM1 (sequestosome 1)
- SLMAP (sarcolemma associated protein)
- EIF1 (eukaryotic translation initiation factor 1)
- ARID4B (AT-rich interaction domain 4B)
- MON2 (MON2 regulator of endosome-to-Golgi trafficking)
- GAPDH (glyceraldehyde-3-phosphate dehydrogenase)
- PTK2 (protein tyrosine kinase 2)
- RPL26 (ribosomal protein L26)
- AP3B1 (adaptor related protein complex 3 subunit beta 1)
- PJA2 (praja ring finger ubiquitin ligase 2)
- SCD (stearoyl-CoA desaturase)
- TSC22D2 (TSC22 domain family member 2)
- MKLN1 (muskelin 1)
- CLMP (CXADR like cell adhesion molecule)
- SLC35F3 (solute carrier family 35 member F3)
- CEP350 (centrosomal protein 350)
- UPP1 (uridine phosphorylase 1)
- UBE2B (ubiquitin conjugating enzyme E2 B)
- PARD3 (par-3 family cell polarity regulator)
- GRB10 (growth factor receptor bound protein 10)
- FBXO11 (F-box protein 11)
- RESF1 (retroelement silencing factor 1)
- EIF3H (eukaryotic translation initiation factor 3 subunit H)
- GCC2 (GRIP and coiled-coil domain containing 2)
- RPL37 (ribosomal protein L37)
- MTDH (metadherin)
- MINDY2 (MINDY lysine 48 deubiquitinase 2)
- UBE2H (ubiquitin conjugating enzyme E2 H)
- HLA-E (major histocompatibility complex, class I, E)
- ANKHD1 (ankyrin repeat and KH domain containing 1)
- RPS3 (ribosomal protein S3)
- ANXA2 (annexin A2)

Set: Pyridoxine (hydrochloride)_AsPC-1
Pyridoxine (hydrochloride) perturbation in AsPC-1 cell line (Tahoe Therapeutics)
